# BD-50-HU68_0.01uM

Organism: Homo sapiens
Source: Harmonizome dataset NIBR DRUG-seq U2OS MoA Box Gene Expression Profiles
Set type: drug perturbation
Association: gene-drug perturbation associations by differential expression of gene following drug perturbation
Measurement: gene expression by RNA-seq

Dose=0.01uM, Meclizine, PCYT2 inhibitor targeting NR1I3, PCYT2 (Novartis, 4034)

Increased expression (1):
- ATOX1 (antioxidant 1 copper chaperone)

Decreased expression (26):
- CENPW (centromere protein W)
- CFL2 (cofilin 2)
- RPS6 (ribosomal protein S6)
- LPIN1 (lipin 1)
- GNAS (GNAS complex locus)
- EIF2D (eukaryotic translation initiation factor 2D)
- DARS2 (aspartyl-tRNA synthetase 2, mitochondrial)
- FTH1 (ferritin heavy chain 1)
- OSBP (oxysterol binding protein)
- JPT1 (Jupiter microtubule associated homolog 1)
- PRKAB1 (protein kinase AMP-activated non-catalytic subunit beta 1)
- PTCD3 (pentatricopeptide repeat domain 3)
- NDEL1 (nudE neurodevelopment protein 1 like 1)
- UBQLN1 (ubiquilin 1)
- ITFG1 (integrin alpha FG-GAP repeat containing 1)
- OGA (O-GlcNAcase)
- SF1 (splicing factor 1)
- MPC2 (mitochondrial pyruvate carrier 2)
- HMGB1 (high mobility group box 1)
- KHDRBS3 (KH RNA binding domain containing, signal transduction associated 3)
- TGIF1 (TGFB induced factor homeobox 1)
- ZFAND6 (zinc finger AN1-type containing 6)
- SYAP1 (synapse associated protein 1)
- SAYSD1 (SAYSVFN motif domain containing 1)
- CNN3 (calponin 3)
- BTRC (beta-transducin repeat containing E3 ubiquitin protein ligase)

Link: https://pubchem.ncbi.nlm.nih.gov/compound/4034
